Organism: Homo sapiens
Source: Harmonizome dataset Tahoe Therapeutics Tahoe 100M Perturbation Atlas
Set type: drug perturbation
Association: gene-drug perturbation associations by differential expression of gene following drug perturbation
Measurement: gene expression by RNA-seq

Increased expression (100):
- SERPINE1 (serpin family E member 1)
- EEF2 (eukaryotic translation elongation factor 2)
- DDIT4 (DNA damage inducible transcript 4)
- VEGFA (vascular endothelial growth factor A)
- RPL3 (ribosomal protein L3)
- MYH9 (myosin heavy chain 9)
- BHLHE40 (basic helix-loop-helix family member e40)
- HIVEP2 (HIVEP zinc finger 2)
- MT2A (metallothionein 2A)
- PTTG1IP (PTTG1 interacting protein)
- AFDN (afadin, adherens junction formation factor)
- SDC4 (syndecan 4)
- KRT8 (keratin 8)
- LOC112694756 (uncharaterized LOC112694756)
- RPL11 (ribosomal protein L11)
- TNS1 (tensin 1)
- NDRG1 (N-myc downstream regulated 1)
- SRRM2 (serine/arginine repetitive matrix 2)
- HNRNPA1 (heterogeneous nuclear ribonucleoprotein A1)
- HSP90AB1 (heat shock protein 90 alpha family class B member 1)
- SPTBN1 (spectrin beta, non-erythrocytic 1)
- TNIP1 (TNFAIP3 interacting protein 1)
- PLEC (plectin)
- KDM3A (lysine demethylase 3A)
- RPL37A (ribosomal protein L37a)
- EEF1A1 (eukaryotic translation elongation factor 1 alpha 1)
- FNDC3B (fibronectin type III domain containing 3B)
- INSIG2 (insulin induced gene 2)
- MACF1 (microtubule actin crosslinking factor 1)
- IGFBP1 (insulin like growth factor binding protein 1)
- PLOD2 (procollagen-lysine,2-oxoglutarate 5-dioxygenase 2)
- TRIO (trio Rho guanine nucleotide exchange factor)
- RPL23 (ribosomal protein L23)
- BNIP3 (BCL2 interacting protein 3)
- CAMTA1 (calmodulin binding transcription activator 1)
- LDHA (lactate dehydrogenase A)
- EFNA1 (ephrin A1)
- HOOK2 (hook microtubule tethering protein 2)
- ERRFI1 (ERBB receptor feedback inhibitor 1)
- EEF1G (eukaryotic translation elongation factor 1 gamma)
- PGK1 (phosphoglycerate kinase 1)
- FHIP1A (FHF complex subunit HOOK interacting protein 1A)
- CLTB (clathrin light chain B)
- NFATC2 (nuclear factor of activated T cells 2)
- ZMIZ1 (zinc finger MIZ-type containing 1)
- TF (transferrin)
- HNRNPA2B1 (heterogeneous nuclear ribonucleoprotein A2/B1)
- DTNA (dystrobrevin alpha)
- IQSEC1 (IQ motif and Sec7 domain ArfGEF 1)
- SLC2A1 (solute carrier family 2 member 1)
- DHRS2 (dehydrogenase/reductase 2)
- APOA2 (apolipoprotein A2)
- HNRNPH1 (heterogeneous nuclear ribonucleoprotein H1)
- MAP2K1 (mitogen-activated protein kinase kinase 1)
- ANKRD11 (ankyrin repeat domain 11)
- ACSL5 (acyl-CoA synthetase long chain family member 5)
- MAP4K4 (mitogen-activated protein kinase kinase kinase kinase 4)
- NONO (non-POU domain containing octamer binding)
- TMSB10 (thymosin beta 10)
- APLP2 (amyloid beta precursor like protein 2)
- PPP6R3 (protein phosphatase 6 regulatory subunit 3)
- EIF4B (eukaryotic translation initiation factor 4B)
- HSPA8 (heat shock protein family A (Hsp70) member 8)
- MYO1B (myosin IB)
- WDR45B (WD repeat domain 45B)
- RPL35A (ribosomal protein L35a)
- COL7A1 (collagen type VII alpha 1 chain)
- RPS17 (ribosomal protein S17)
- FLNB (filamin B)
- IGF2BP2 (insulin like growth factor 2 mRNA binding protein 2)
- RPS12 (ribosomal protein S12)
- RAB6A (RAB6A, member RAS oncogene family)
- SF3B1 (splicing factor 3b subunit 1)
- NFE2L1 (NFE2 like bZIP transcription factor 1)
- TNFAIP3 (TNF alpha induced protein 3)
- ACTG1 (actin gamma 1)
- RPL37 (ribosomal protein L37)
- HELZ (helicase with zinc finger)
- RSRC2 (arginine and serine rich coiled-coil 2)
- DIDO1 (death inducer-obliterator 1)
- UBR4 (ubiquitin protein ligase E3 component n-recognin 4)
- KCMF1 (potassium channel modulatory factor 1)
- SFTPA2 (surfactant protein A2)
- BRD4 (bromodomain containing 4)
- SMAD3 (SMAD family member 3)
- PPP1R15A (protein phosphatase 1 regulatory subunit 15A)
- PFKFB3 (6-phosphofructo-2-kinase/fructose-2,6-biphosphatase 3)
- PDE8A (phosphodiesterase 8A)
- YBX1 (Y-box binding protein 1)
- HSPA9 (heat shock protein family A (Hsp70) member 9)
- ADM (adrenomedullin)
- APOA1 (apolipoprotein A1)
- NCOR2 (nuclear receptor corepressor 2)
- RPS19 (ribosomal protein S19)
- PDPK1 (3-phosphoinositide dependent protein kinase 1)
- DYRK1A (dual specificity tyrosine phosphorylation regulated kinase 1A)
- TOP1 (DNA topoisomerase I)
- MAP3K2 (mitogen-activated protein kinase kinase kinase 2)
- HNRNPU (heterogeneous nuclear ribonucleoprotein U)
- NEDD4L (NEDD4 like E3 ubiquitin protein ligase)

Decreased expression (100):
APOB, EHBP1, PLCB1, FN1, SLC38A2, IGF2, SERPINA1, GPC6, GPC3, ITGA2, MAML2, TM4SF1, ZBTB20, DLC1, PTCHD4, FRMD5, ROCK2, GAPDH, NPAS2, TMEM123, EML4, ITPR2, ITGAV, MAGI2, MBNL3,
VCL, DST, TFPI, GMDS, ACSL4, SCD, SOX5, FARP1, FBF1, FAM135A, TRIM26, NRIP1, STAU1, ITGA1, SCN9A, UBE2D2, MAN1A1, JMJD1C, GPAM, FOXP1, TAS2R14, MALRD1, DCBLD2, OSMR, LRMDA,
ZMYND8, C3, GK, OSBPL10, RPS6KA3, PAWR, GCC2, SRGAP1, SNTB1, PDLIM5, CNKSR3, CP, ARL6IP1, PDGFB, GNAS, HSPD1, LYZ, ITIH2, DOCK4, PTPRM, MAPK8, DOK6, ROBO1, UBASH3B, HS2ST1,
PTPRK, ATP1B1, HMGA2, CDK6, MAP4, NCOA7, PERP, RAPGEF5, SLC6A14, BMPR2, FILIP1L, VPS54, PATJ, MBD5, ZNF644, A2M, LCOR, TRMT11, FNDC3A, COBLL1, STK17A, TCF12, ARHGAP18, STAT1, PPP1R9A

Gene set: Fumaric acid_HepG2/C3A
Fumaric acid perturbation in HepG2/C3A cell line (Tahoe Therapeutics)
